# PBX1 OE MOUSE GSE22313 CREEDSID GENE 2627

Organism: Mus musculus
Source: Enrichr library TF Perturbations Followed by Expression
Set type: genes differentially expressed after knockdown, knockout, mutation or overexpression of the named gene
Resource: http://www.ncbi.nlm.nih.gov/geo/

Up-regulated or higher (173):
Zar1, Cacnb2, Agxt2, Hrh2, Nipal2, Tmprss13, Fsd1, Fgfbp1, Cdh9, Tmem190, Clec18a, Prr32, Dync1i1, Serpinb11, Fam3d, Pde6b, Zp3, Adam18, Slc6a8, Cacna2d3, Mnx1, Triqk, Prss53, Cacng4, Tox3,
Msc, F9, Pik3r6, Apoc3, Gldc, Xkr4, Hspa12b, Camkv, Plekhg4, Inhbc, Glipr1l2, Slc30a8, Igsf21, Prelid3a, Igf2, Pcsk9, Glra4, Fgf11, Fbxo31, Spdef, Arl14, Muc2, Igfbp2, Poln, Grk1,
Tmprss11a, Slc10a2, Atp6v1e2, Iyd, Zkscan4, Slc45a1, Fam222a, Ndrg4, Fbln7, Stbd1, Cacng3, Krtap4-16, Wbp2nl, Aoc1, Il25, Slc6a5, Ppy, Cplx4, Acot1, Gpr4, Gsc2, Syt13, Vgll2, Lyg1, Pam,
Muc5b, Ffar4, Adam21, Slc39a5, Dusp14, Cpeb1, Tmem132d, Tktl2, Ppp1r1c, Krt79, Inhbe, Col6a1, Large1, Pramex1, Kcna5, Hs3st5, Vsig1, Slc17a7, Calcr, Psmb11, Hcn1, Hsf5, Nap1l2, Cd70, Ankrd2,
Bbc3, Pwwp2b, Ccr4, Eras, Otop2, Ppp1r1b, Slamf8, Htr2c, Plac1, Mael, Arhgef16, Scnn1b, Astn2, Celf3, Trim43c, Necab2, Musk, Lalba, Prmt8, Nxf3, Cacna1c, Dgkk, Ntf5, Ttpa, Krtap17-1,
Stac, Krtap13-1, Tyrp1, Nmur2, Ldoc1, Dpy19l2, Kif26b, Prss36, Rbm46, Hoxa1, Rps6ka6, Slitrk5, Slc35g3, Slc47a1, Il20ra, Cth, Rtl5, Nkx3-1, Becn2, Fbxl2, Cryaa, Ninj2, Brsk1, Gpx6, Col8a2,
Rhov, Shroom4, Cyp11b2, Gpr173, GUCY2GP, Gnat1, Snx22, Grm4, Sohlh2, Hes7, Rprm, Ptf1a, Zfp82, Pde1a, Rgn, Cd177, Foxi1, Igfbp6, Mcrip2, Zp1, Tsku, Tex29, Rtn4rl2

Down-regulated or lower (167):
Ablim2, Acsm1, Ahsg, Alox5, Alpk1, Ankrd42, Ankrd66, Atp4b, B4galt2, Bend4, Bex1, Cabp7, Capn11, Cc2d2b, Ccdc81, Ccdc87, Ccl17, Ccl8, Ccn6, Ccna1, Cd14, Cd248, Cep72, Cfap53, Chit1,
Clcnkb, Cldn22, Clstn3, Col11a2, Colec12, Comp, Cpxm1, Crygn, Cyp2e1, Dio1, Dipk1b, Dmrta2, Dok4, Dph1, Drc5, Ecscr, Efcab3, Elovl2, Engase, Nbl1, Evc2, Fabp2, Fbxo16, Fbxo24, Fbxo27,
Fcmr, Fga, Flg, Fibcd1, Flt3, Fndc8, Foxd4, Frs3, G6pc2, Gad2, Glb1l3, Gpr152, Gpr50, Grhl3, Guca1a, Hcar2, Hpd, Hsd17b2, Hsd3b7, Hspb1, Insl5, Irgc, Irx6, Islr, Krt72,
Krt82, Krtap5-4, Lcn8, Lpo, Lrrn4, Lrcol1, Lrrc27, Ly6h, Lzts2, Lzts3, Map10, Mapk15, Mas1, Mkrn2os, Mlc1, Morn4, Msgn1, Mtnr1a, Mucl1, Myh11, Mylk2, Myot, Neurl1b, Nherf4, Nlgn3,
Nlrp14, Nobox, Nol3, Notum, Nutm1, Odam, Oscp1, Osr1, P2ry6, Paqr6, Pate4, Pcdha11, Pdcl2, Pde6c, Pdyn, Pinlyp, Pla2g4f, Plekhd1, Plscr2, Plvap, Pm20d2, Ppard, Ppef2, Prkag3, Prodh,
Ptcra, Rab44, Rasd1, Rasgef1c, Rasip1, Rbmxl2, Rnft2, Rxfp1, Saa2, Sema3g, Sema4g, Serinc2, Sh3tc1, Slc22a17, Slc5a8, Slitrk3, Smco2, Sohlh1, Spatc1, Spesp1, Spint1, Srpx, Syde1, Tekt4, Tex11,
Them6, Tlcd3a, Tll2, Tmem171, Tmem63c, Trpm8, Ttc22, Ttc34, Uggt2, Unc45b, Ushbp1, Xxylt1, Zbbx, Zfp42, Zic2, Zscan29, Zswim2

Study: GSE22313
